Prestwick-972-3132
Homo sapiens, Harmonizome dataset CMAP Signatures of Differentially Expressed Genes for Small Molecules

Set type: small molecule perturbation
Association: gene-small molecule associations by differential expression of gene following small molecule perturbation
Measurement: gene expression by microarray

Increased expression (99):
- COPE (coat protein complex I subunit epsilon)
- HDAC7 (histone deacetylase 7)
- SMG1 (SMG1 nonsense mediated mRNA decay associated PI3K related kinase)
- ANK3 (ankyrin 3)
- LRCH4 (leucine rich repeats and calponin homology domain containing 4)
- LRP2 (LDL receptor related protein 2)
- UBE3A (ubiquitin protein ligase E3A)
- SRCAP (Snf2 related CREBBP activator protein)
- GLG1 (golgi glycoprotein 1)
- HRH3 (histamine receptor H3)
- ARHGEF26 (Rho guanine nucleotide exchange factor 26)
- LSM4 (LSM4 homolog, U6 small nuclear RNA and mRNA degradation associated)
- EZH1 (enhancer of zeste 1 polycomb repressive complex 2 subunit)
- TRBC1 (T cell receptor beta constant 1)
- ATF7 (activating transcription factor 7)
- FGF5 (fibroblast growth factor 5)
- HOXA1 (homeobox A1)
- TDO2 (tryptophan 2,3-dioxygenase)
- MBNL3 (muscleblind like splicing regulator 3)
- PCGF2 (polycomb group ring finger 2)
- FRMD4B (FERM domain containing 4B)
- CAMKMT (calmodulin-lysine N-methyltransferase)
- ELOA2 (elongin A2)
- CXCL3 (C-X-C motif chemokine ligand 3)
- BTN2A3P (butyrophilin subfamily 2 member A3, pseudogene)
- LINC01558 (long intergenic non-protein coding RNA 1558)
- PCSK6 (proprotein convertase subtilisin/kexin type 6)
- FOXG1 (forkhead box G1)
- EPHB3 (EPH receptor B3)
- HLA-F (major histocompatibility complex, class I, F)
- GNA11 (G protein subunit alpha 11)
- TRPC4 (transient receptor potential cation channel subfamily C member 4)
- UNC119 (unc-119 lipid binding chaperone)
- COL7A1 (collagen type VII alpha 1 chain)
- IGFBP2 (insulin like growth factor binding protein 2)
- THRB (thyroid hormone receptor beta)
- RECQL5 (RecQ like helicase 5)
- ZNF407 (zinc finger protein 407)
- LILRA1 (leukocyte immunoglobulin like receptor A1)
- SPART (spartin)
- FUBP1 (far upstream element binding protein 1)
- CYP2D6 (cytochrome P450 family 2 subfamily D member 6 (gene/pseudogene))
- SDC1 (syndecan 1)
- E2F5 (E2F transcription factor 5)
- TPMT (thiopurine S-methyltransferase)
- SFI1 (SFI1 centrin binding protein)
- ABAT (4-aminobutyrate aminotransferase)
- GABRR2 (gamma-aminobutyric acid type A receptor subunit rho2)
- SLC39A9 (solute carrier family 39 member 9)
- PDK4 (pyruvate dehydrogenase kinase 4)
- FOXRED2 (FAD dependent oxidoreductase domain containing 2)
- OR2H2 (olfactory receptor family 2 subfamily H member 2)
- PLPP3 (phospholipid phosphatase 3)
- MPDZ (multiple PDZ domain crumbs cell polarity complex component)
- EPHB4 (EPH receptor B4)
- MZF1 (myeloid zinc finger 1)
- MAP2K6 (mitogen-activated protein kinase kinase 6)
- LETM1 (leucine zipper and EF-hand containing transmembrane protein 1)
- STAB2 (stabilin 2)
- SCUBE2 (signal peptide, CUB domain and EGF like domain containing 2)
- EEF2KMT (eukaryotic elongation factor 2 lysine methyltransferase)
- ACVR1B (activin A receptor type 1B)
- FADS3 (fatty acid desaturase 3)
- PLA2G4C (phospholipase A2 group IVC)
- PTGDS (prostaglandin D2 synthase)
- EHD1 (EH domain containing 1)
- ABI2 (abl interactor 2)
- SSH3 (slingshot protein phosphatase 3)
- F12 (coagulation factor XII)
- CCDC121 (coiled-coil domain containing 121)
- DOK3 (docking protein 3)
- DSTYK (dual serine/threonine and tyrosine protein kinase)
- NR6A1 (nuclear receptor subfamily 6 group A member 1)
- AGRN (agrin)
- IRX4 (iroquois homeobox 4)
- COBLL1 (cordon-bleu WH2 repeat protein like 1)
- TESMIN (testis expressed metallothionein like protein)
- PLEKHF1 (pleckstrin homology and FYVE domain containing 1)
- PCDH17 (protocadherin 17)
- MISP (mitotic spindle positioning)
- TICAM1 (TIR domain containing adaptor molecule 1)
- NBL1 (NBL1, DAN family BMP antagonist)
- SCAND2P (SCAN domain containing 2 pseudogene)
- PBX2 (PBX homeobox 2)
- ENG (endoglin)
- PDE4DIP (phosphodiesterase 4D interacting protein)
- KRT31 (keratin 31)
- TMT1A (thiol methyltransferase 1A)
- SCGB1A1 (secretoglobin family 1A member 1)
- FN1 (fibronectin 1)
- KIAA0319L (KIAA0319 like)
- HOXC8 (homeobox C8)
- ATP9A (ATPase phospholipid transporting 9A)
- SNCA (synuclein alpha)
- GATA3 (GATA binding protein 3)
- SYNDIG1 (synapse differentiation inducing 1)
- SIX3 (SIX homeobox 3)
- PPARD (peroxisome proliferator activated receptor delta)
- TTLL7 (tubulin tyrosine ligase like 7)

Decreased expression (96):
- A1CF (APOBEC1 complementation factor)
- BIRC3 (baculoviral IAP repeat containing 3)
- BTN3A1 (butyrophilin subfamily 3 member A1)
- C14orf93 (chromosome 14 open reading frame 93)
- C1orf105 (chromosome 1 open reading frame 105)
- CDHR2 (cadherin related family member 2)
- CLIP2 (CAP-Gly domain containing linker protein 2)
- CORT (cortistatin)
- CPEB3 (cytoplasmic polyadenylation element binding protein 3)
- CXCL2 (C-X-C motif chemokine ligand 2)
- CYP27B1 (cytochrome P450 family 27 subfamily B member 1)
- CYP2B7P (cytochrome P450 family 2 subfamily B member 7, pseudogene)
- DCSTAMP (dendrocyte expressed seven transmembrane protein)
- DGKG (diacylglycerol kinase gamma)
- DNAJB2 (DnaJ heat shock protein family (Hsp40) member B2)
- DNAL4 (dynein axonemal light chain 4)
- ECM2 (extracellular matrix protein 2)
- ENO3 (enolase 3)
- EPX (eosinophil peroxidase)
- ERCC2 (ERCC excision repair 2, TFIIH core complex helicase subunit)
- ERN2 (endoplasmic reticulum to nucleus signaling 2)
- EXD3 (exonuclease 3'-5' domain containing 3)
- FBXL6 (F-box and leucine rich repeat protein 6)
- FLRT1 (fibronectin leucine rich transmembrane protein 1)
- FOXO4 (forkhead box O4)
- FRS3 (fibroblast growth factor receptor substrate 3)
- GAA (alpha glucosidase)
- GNG7 (G protein subunit gamma 7)
- GNRH1 (gonadotropin releasing hormone 1)
- GPATCH2L (G-patch domain containing 2 like)
- GPR3 (G protein-coupled receptor 3)
- GSK3A (glycogen synthase kinase 3 alpha)
- GTF2F2 (general transcription factor IIF subunit 2)
- GTPBP6 (GTP binding protein 6)
- H2AC13 (H2A clustered histone 13)
- H2AC8 (H2A clustered histone 8)
- HEMK2 (HemK methyltransferase 2, ETF1 glutamine and histone H4 lysine)
- HERC6 (HECT and RLD domain containing E3 ubiquitin protein ligase family member 6)
- HLA-DMB (major histocompatibility complex, class II, DM beta)
- IMPDH1 (inosine monophosphate dehydrogenase 1)
- INF2 (inverted formin 2)
- KIT (KIT proto-oncogene, receptor tyrosine kinase)
- KPTN (kaptin, actin binding protein)
- LRRK1 (leucine rich repeat kinase 1)
- LTBP2 (latent transforming growth factor beta binding protein 2)
- LTBP3 (latent transforming growth factor beta binding protein 3)
- MCRS1 (microspherule protein 1)
- MYH15 (myosin heavy chain 15)
- MYOZ1 (myozenin 1)
- NBEA (neurobeachin)
- NINJ2 (ninjurin 2)
- NT5M (5',3'-nucleotidase, mitochondrial)
- NTSR1 (neurotensin receptor 1)
- OR1D2 (olfactory receptor family 1 subfamily D member 2)
- OXTR (oxytocin receptor)
- PARG (poly(ADP-ribose) glycohydrolase)
- PCDHGB5 (protocadherin gamma subfamily B, 5)
- PDGFRL (platelet derived growth factor receptor like)
- PDPR (pyruvate dehydrogenase phosphatase regulatory subunit)
- PID1 (phosphotyrosine interaction domain containing 1)
- PIEZO1 (piezo type mechanosensitive ion channel component 1 (Er blood group))
- PODNL1 (podocan like 1)
- POLL (DNA polymerase lambda)
- RANBP17 (RAN binding protein 17)
- RAP1GAP2 (RAP1 GTPase activating protein 2)
- RFNG (RFNG O-fucosylpeptide 3-beta-N-acetylglucosaminyltransferase)
- RHOB (ras homolog family member B)
- RNF122 (ring finger protein 122)
- S1PR4 (sphingosine-1-phosphate receptor 4)
- SERPINI2 (serpin family I member 2)
- SLC12A9 (solute carrier family 12 member 9)
- SLC25A23 (solute carrier family 25 member 23)
- SLC27A5 (solute carrier family 27 member 5)
- SLC39A4 (solute carrier family 39 member 4)
- ST7L (suppression of tumorigenicity 7 like)
- STRN (striatin)
- TAS2R1 (taste 2 receptor member 1)
- TERT (telomerase reverse transcriptase)
- TIAM2 (TIAM Rac1 associated GEF 2)
- TMEM212 (transmembrane protein 212)
- TONSL (tonsoku like, DNA repair protein)
- TRAF2 (TNF receptor associated factor 2)
- TSNAXIP1 (translin associated factor X interacting protein 1)
- TSPAN32 (tetraspanin 32)
- VN1R1 (vomeronasal 1 receptor 1)
- VPS33A (VPS33A core subunit of CORVET and HOPS complexes)
- WDR62 (WD repeat domain 62)
- WNT16 (Wnt family member 16)
- XPNPEP3 (X-prolyl aminopeptidase 3)
- ZIM2 (zinc finger imprinted 2)
- ZNF225 (zinc finger protein 225)
- ZNF254 (zinc finger protein 254)
- ZNF408 (zinc finger protein 408)
- ZNF668 (zinc finger protein 668)
- ZNF768 (zinc finger protein 768)
- ZNF816 (zinc finger protein 816)
